Organism: Mus musculus
Source: Enrichr library RNAseq Automatic GEO Signatures Mouse
Set type: genes differentially expressed between conditions of a GEO RNA-seq study

Up-regulated or higher (249):
2610008E11Rik 2810021J22Rik Abca1 Abca6 Acvr1 Adcy2 Afg1l Agpat3 Ankrd6 Anxa7 Apc Atp6v1h Atp9a Atrnl1 B2m BC003331 Bltp3b Bnip3 Bod1l Brd10 C4b Card19 Cast Cblb Ccdc136
Cd151 Cd24a Cd53 Cd74 Cep295 Cep83 Chmp4c Chordc1 Cibar1 Col28a1 Cops2 Cox20 Cpt1a Crim1 Csnk1g3 Csrp3 Ctsc Cxcl16 Cyb5r3 Dact2 Diaph1 Dnajc2 Dnttip2 Dok2 Dtnbp1
Dusp10 Dusp18 Eea1 Efemp1 Egr1 Ehhadh Eif2b3 Eif3a Erbin Ermp1 Evi2b Fam177a Fam20b Fbxo32 Fcrl2 Filip1l Fnip1 Fsaf1 Fut8 Fyb1 Galns Galnt17 Gbp10 Gdpd5 Gm10052
Gm10132 Gm10182 Gm10269 Gm10709 GM10801 Gm14403 Gm14410 Gm14494 Gm20708 Gm2451 Gm2897 Gm42857 Gm4366 Gm44578 Gm6710 Gm7332 Gm8174 Gm8203 Gm9625 Gm9923 Gmds Golga3 Golga4 Golm2 Grip2
Gstz1 Gtpbp4 Gvin1 H2-Aa H2-Ab1 H2-Eb1 Haus1 Hmgcs2 Hsd17b11 Hspa5 Ifit3 Ildr2 Immp2l Rif1 Ipo7 Itgb7 Ivns1abp Junb Kcnq5 Kdm1b Kif5b Klhl9 Lcp2 Leprot Lilrb4b
Tbx1 Lynx1 Lyz1 Lyz2 Magt1 Memo1 Mfap3l Micu2 Mpeg1 Mphosph10 Mphosph8 Msrb1 mt-Nd4l mt-Nd6 Naa50 Nacad Ndufa12-ps Neto2 Nipbl Nme3 Nmrk2 Nos1 Nrarp Nuak1 Nudt12
Nup37 Nxn Optn Paip2b Pcnx1 Pdia6 Pex11a Pgap2 Phf3 Phip Pi16 Pitx3 Pkig Plaat3 Plk3 Pnpla8 Ppfibp1 Ppp2r1b Ppwd1 Prdx1 Prkcd Prss12 Ptch1 Rassf3 Resf1
Retn Rgl3 Rhoc Rnf13 Rock2 Rpa3 Rps6ka5 Rrad Samd4 Sbk2 Sctr Serinc3 Setd2 Sfrp2 Slc22a3 Slc30a2 Slc35f5 Slc60a2a Slc67a2 Slc6a2 Slco2b1 Smpx Snapc5 Snhg11 Socs3
Spidr Srp54a Stau2 Stom Syt11 Tanc2 Tbc1d1 Tead4 Thrsp Tmem100 Tmem209 Tmem252 Tmem254 Tmf1 Tnfrsf12a Tppp3 Tpr Traf3 Trak2 Trip11 Ttc9 Ubc Ube2g2 Upf2 Uprt
Uros Wdr13 Wipf3 Wls Xirp2 Yars2 Zbtb10 Zbtb17 Zc3h13 Zdhhc13 Zeb2 Zfp141 Zfp292 Zfp318 Zfp37 Zfp595 Zfp708 Zfp770 Zfp868 Zfp943 Zfp948 Zfp971 Zfr Zhx1

Down-regulated or lower (249):
0610030E20Rik 4930544D05Rik 4933427I04Rik 5730596B20Rik 9430015G10Rik A930018M24Rik Abca4 Abhd14b Abt1 AC152063.15 Ache Acvr1b Adgrl2 Adora1 AI837181 Amer1 Ankrd39 Anks3 Arfip2 Arrdc2 Aste1 Atg16l1 Atp13a1 Avpr1a Bcat1
Bcl7a Cant1 Card10 Casc3 Casr Ccdc39 Ccdc50 CCL21C Ccnl2 Ccs Cdc42ep3 Cdh23 Cdk8 Ces1d Chodl Clasrp Clca2 Cnot9 Col2a1 Commd5 Cwc25 Cyren D130007C19Rik D2hgdh Dcdc2b
Ddx17 Deaf1 Dennd1b Dido1 Dnhd1 Dnm3 Dock4 Dusp11 Ell Epb41 Epm2aip1 Erdr1x Ermard Ewsr1 Exosc2 Fam120c Fam193b Fam217b Fgfr4 Flvcr2 Fn3krp Fnbp4 Foxo6 G2e3 Gabpb2
Gadd45a Gatad2a Gm10032 Gm10240 Gm11847 Gm12070 Gm12879 Gm13292 Gm13370 Gm13394 Gm3436 Gm3650 Gm45062 Gm6158 Gm6316 Gm6741 Gm8254 Gm8565 Gm8824 Gm9821 Gpr19 Grwd1 Gtpbp1 Hacd3 Hmg20a
Hoxa7 Hoxb8 Hoxc9 Hoxd9 Hps5 Hsbp1l1 Hypk Ice1 Igf2 Igfbp3 Kirrel3 Kmt2b Ksr1 Kti12 Lats2 Leng8 Lhfpl4 Lime1 Lin28a Lin7a Lrch3 Lrp2bp Lrrc3 Lrrc38 Lrsam1
Lsm6 Gck Mcmdc2 Mdga1 Mdm4 Med26 Meis1 Met Mid1 Mlxip Mrtfa Muc4 Mxd4 Mybph Myo5c Naa12 Naif1 Napb Nat10 Ndor1 Npy1r Nrtn Obsl1 Pabpn1 Parp16
Pax7 Pcdhb19 Pcdhga8 Pdgfb Pdzd7 Pear1 Peg3 Per1 Phf12 Phka2 Piezo1 Pik3c2b Pkib Plekhn1 Plxna1 Pnck Ppl Ppp1r10 Ppp1r13l Prdm10 Prpsap1 Prss53 Ptk7 Ptx4 Pwwp3a
Pycr1 Rab36 Rab3a Rae1 Raver1 Rbm20 Rcbtb1 Rem1 Rgma Rimbp2 Rorc Rpl17-ps5 Rpl36a-ps3 Rprd1b Rps12-ps3 Rps2-ps10 Rps2-ps6 Rsrp1 Rubcn Sack1d Safb2 Scarf1 Scarf2 Sfxn3 Slc19a1
Slc35b4 Slc35d1 Slc35e2 Slc3a2 Slc66a1 Slc6a9 Slx1b Smarcb1 Smco1 Sned1 Snrnp70 Srd5a1 Srpk1 Stambp-ps1 Stx1b Sugp2 Surf6 Tarbp1 Tbx21 Tceal7 Tecpr2 Terf2 Thap3 Thumpd2 Tm6sf2
Tmem178b Tmem182 Tmem266 Tmem52 Tmem81 Tnc Tnfaip2 Tnfsf13 Tomm34 Trim39 Ttyh2 Tubgcp6 Ubald1 Ubb-ps Ubr1 Unc119b Usp22 Utp25 Xntrpc Yipf5 Zfp235 Zfp445 Zfp503 Zfp64

Set: Wild Tmem182 Skeletal Muscle GSE148019 1
Study: GSE148019
